Gene set: LJP006 HME1 3H-dasatinib-1.11
Species: Homo sapiens
Database: Enrichr library LINCS L1000 Chem Pert
Set type: genes differentially expressed after treatment with a drug or compound
Resource: https://clue.io/

Up-regulated or higher (74):
- ABCG2 (ATP binding cassette subfamily G member 2 (JR blood group))
- CD99 (CD99 molecule (Xg blood group))
- DEFB1 (defensin beta 1)
- MAOB (monoamine oxidase B)
- PDLIM3 (PDZ and LIM domain 3)
- MAN1A1 (mannosidase alpha class 1A member 1)
- HSD17B6 (hydroxysteroid 17-beta dehydrogenase 6)
- SCNN1A (sodium channel epithelial 1 subunit alpha)
- KLK11 (kallikrein related peptidase 11)
- GREM1 (gremlin 1, DAN family BMP antagonist)
- CSRP2 (cysteine and glycine rich protein 2)
- HP (haptoglobin)
- ECHDC2 (enoyl-CoA hydratase domain containing 2)
- ADH1B (alcohol dehydrogenase 1B (class I), beta polypeptide)
- C7 (complement C7)
- RARRES2 (retinoic acid receptor responder 2)
- MEIS2 (Meis homeobox 2)
- CPT1A (carnitine palmitoyltransferase 1A)
- RGS2 (regulator of G protein signaling 2)
- NNMT (nicotinamide N-methyltransferase)
- CXCL14 (C-X-C motif chemokine ligand 14)
- FGFR3 (fibroblast growth factor receptor 3)
- HSPB8 (heat shock protein family B (small) member 8)
- CADPS2 (calcium dependent secretion activator 2)
- NFIL3 (nuclear factor, interleukin 3 regulated)
- GATM (glycine amidinotransferase)
- SST (somatostatin)
- ANGPT1 (angiopoietin 1)
- GDF15 (growth differentiation factor 15)
- PLSCR4 (phospholipid scramblase 4)
- IMPA2 (inositol monophosphatase 2)
- NTS (neurotensin)
- SELENOP (selenoprotein P)
- CLDN10 (claudin 10)
- CPA3 (carboxypeptidase A3)
- WT1 (WT1 transcription factor)
- RAD9A (RAD9 checkpoint clamp component A)
- LAMP5 (lysosome associated membrane protein 5)
- TCN1 (transcobalamin 1)
- CXCL12 (C-X-C motif chemokine ligand 12)
- TSPAN7 (tetraspanin 7)
- GAS1 (growth arrest specific 1)
- ABHD4 (abhydrolase domain containing 4, N-acyl phospholipase B)
- ADGRG2 (adhesion G protein-coupled receptor G2)
- CBR3 (carbonyl reductase 3)
- TDO2 (tryptophan 2,3-dioxygenase)
- NR2F2 (nuclear receptor subfamily 2 group F member 2)
- SNX10 (sorting nexin 10)
- HOXC6 (homeobox C6)
- NPTX2 (neuronal pentraxin 2)
- SYT1 (synaptotagmin 1)
- GPM6B (glycoprotein M6B)
- BEX3 (brain expressed X-linked 3)
- RBP1 (retinol binding protein 1)
- ALDH1A1 (aldehyde dehydrogenase 1 family member A1)
- SNAP25 (synaptosome associated protein 25)
- TMT1A (thiol methyltransferase 1A)
- LDB2 (LIM domain binding 2)
- DDIT4 (DNA damage inducible transcript 4)
- PCSK1 (proprotein convertase subtilisin/kexin type 1)
- PAK1 (p21 (RAC1) activated kinase 1)
- CA12 (carbonic anhydrase 12)
- HOXA5 (homeobox A5)
- TFPI (tissue factor pathway inhibitor)
- TSC22D3 (TSC22 domain family member 3)
- CLC (Charcot-Leyden crystal galectin)
- TCIM (transcriptional and immune response regulator)
- CHRDL1 (chordin like 1)
- PDK4 (pyruvate dehydrogenase kinase 4)
- CPE (carboxypeptidase E)
- FCER1A (Fc epsilon receptor Ia)
- SCGB1D2 (secretoglobin family 1D member 2)
- ACACB (acetyl-CoA carboxylase beta)
- SKAP2 (src kinase associated phosphoprotein 2)

Down-regulated or lower (56):
GADD45A, IL1A, PLAT, PFKFB3, TMEM14B, CXCL8, INHBA, SERPINB2, SOX9, SMURF2, EHD1, TM4SF1, SEMA3C, IL1B, NFKB1, CCL4, RELB, JAG1, ETS1, FOSL1, CYTL1, B4GALT5, CCND2, LOX, TPD52L2,
GPRC5A, PTGS2, ICAM1, VBP1, SAMD4A, CHIC2, SERPINB7, THBS1, LDHB, AREG, PDGFA, EMP1, ATP1B1, GADD45B, HMGA2, FBN2, G0S2, AUTS2, IL1RN, CCL20, SDC4, LAMC2, CCND1, CD9, UAP1,
DKK3, EREG, LAMB3, PLAUR, TXNDC9, DICER1
